Perturbed factor: MITF (DataSet_01_25)
Species: Homo sapiens
Database: KnockTF
Method: differential expression after knockdown or knockout of a transcription factor or cofactor; direction is not given

Most changed genes, in the source's order (500):
RASGRP1 FREM2 PPP1R1C ALDH1A3 CDKN1C TRIM63 NRXN2 NALF1 GRB14 GAPDHS CCL2 ARRDC3 TCN1 NDP ANO3 OLFML2A PRSS35 CXADR ABCB5 GLIS3 SCUBE3 TRPM1 ART3 PMEPA1 BMF
PRIMA1 TMEM100 C11orf96 IGFBP5 SLC35F1 SOX2 STC1 ARHGEF37 SORCS1 CYP1B1 FRMD5 LCTL POSTN YPEL2 IFI44L SULT1C2 NR2F1 NFATC2 IFITM1 ALPK2 PHLDB2 PIK3AP1 SEMA3C MCTP2 FLRT3
HHIP NTS ENPP2 CDH3 AFAP1L2 PLXNC1 AMIGO2 FHOD3 MLPH ERBB3 DDIT4 C7 BIRC7 NRCAM FRMD6 PPARGC1A LRP2 IL7R TMT1A KLF9 PLAT BHLHE41 CHL1 RBM24 PTHLH
SLC16A4 TRDN CD200 MAFF FAM107B SERPINA3 TXNDC16 EYA1 ALCAM TNFRSF11A RAB27A HACD2 FGF7 SLITRK6 ARHGEF26 SPATA6 MAML3 ZNF114 TMOD2 MAMDC2 SEMA5A MRO PELI1 SAMD5 LGI1
SLC16A8 SLC30A4 MYO3B SLAIN1 RGS5 UAP1L1 CXCL1 PTPRD TGFA DISP1 CDH19 PTPN13 ITGA6 KLF5 DMD ARHGAP26 PBX1 STON1 KCTD12 RCAN2 PPP2R2B PTX3 LINGO2 FGFBP3 PDE1C
CSGALNACT1 FAT4 RNF125 TMEM71 PEG10 LONRF2 HCG4 CDH2 MYOT RAB32 MAML2 NOLC1 BCAR3 KCNK6 DNM3 ENC1 RIPK4 SLC27A3 PEX3 TMEM47 PTPRZ1 FAM161A ACP6 COL18A1 NUAK1
SLC16A7 MOXD1 EFNB2 GADD45G CEACAM1 GRIK2 PLK2 ARHGAP18 HEBP1 COL5A2 GDPD1 PTCH1 ADAMTS18 SATB1 BCL2A1 AZGP1 PCDH17 CNR1 LIFR TRIM9 CRYGS NECTIN3 RHOU KCNT2 C1orf54
ATL1 CARD10 TNFRSF14 SLC26A2 DEPDC7 EGLN3 ZCCHC24 COL3A1 FJX1 RTN4R PLCE1 TNIK RENBP BCL2L11 LTBP1 ABCG1 TLE4 MTSS1 SELENOP DLX2 ZNF608 SHISA2 GSTM2 NARS2 MPPED2
BTG2 SYTL5 SNTB1 PRR5 GPR19 PDZRN3 EGFR FRMD3 CTNND2 CDYL2 DBNDD1 CXCL3 PSPH AUTS2 CISD1 KCNS3 PROM1 RNF135 PEX5L DKK1 LRIG1 IFIT1 ENTREP2 PDGFC SMAGP
RAB38 CDK2 ADD3 KCNQ5 SHC4 HOXA1 PER2 MEGF9 ADGRG6 DLX1 RHPN2 FABP7 GDF15 CCDC80 STEAP1 MGP TP53INP1 FNIP2 MRPL15 ZFP36L1 NBL1 SLC6A15 SH3GL3 FBLN5 AHRR
PHACTR3 EMILIN1 GDPD5 CHCHD4 TTC39A ATP10B ST3GAL1 MMP16 DMBT1 ASTN1 TCF7L2 HPS4 ANO2 POPDC1 ESRP1 ZCCHC9 TLL2 H2BC4 C1orf226 ARHGEF3 NPTX2 CEBPD MYO1E GYPC SERTAD4
MMP15 KLHL13 MOCOS NR4A2 SLITRK2 TRAF3 SEC24D IFIT2 TMEM170B FBXW7 KIF26B CD36 KAT2B SLC7A1 MRPS33 KCNMB4 MAF NEURL1B FAM167B SEMA4B LSAMP PLCH1 MAP4K4 COL14A1 CA2
LRRC8B APOLD1 ABCA8 TIMM50 GAD1 HECW2 CHCHD6 UST SV2C DSG2 GAS7 PSMB10 HACL1 SH3D19 GPRC5B PREX1 GPR161 TRIM14 ID1 GNG2 SNX12 DIRAS3 PNRC1 GJA1 LGI3
PRR16 KITLG LRRC17 FGFR3 PLAC8 SPATS1 TRUB2 KHDRBS3 NOAZFP PLPP3 ZNF536 SNX16 PM20D2 PRDM7 MGC16025 PLPP4 CHST3 APOD CNTN6 ATP2B1 RORA ACP2 DOCK4 FHDC1 HOXC13
KLHDC8B SYBU EVI5 CEP97 CD96 MANSC1 GABRG3 C8orf33 SLC7A6 ERO1B OSBPL10 ULBP2 PLSCR4 RAPGEF5 PPIF EPHA7 SPIN4 SOSTDC1 UBL7 COL16A1 SOX8 MEGF10 BCL6 GPR143 SAMD11
TIPE1 COL4A5 FAM168A DMRTA1 PPM1L GRK5 HAS2 GPC6 CAV1 MAD1L1 MEF2C SPTAN1 KATNAL1 GAP43 RNF217 TCP11 MBL2 H3C6 SLC44A2 KLHL20 GALR2 CCL8 SLC39A7 FAM184A ARID5B
VEGFB TIAM1 SYNGR2 POU3F2 GHR CFAP20DC DSP KIAA1549 TTC7B GPAT4 RBM20 SLC26A4 SGMS1 ITGB1BP1 PEX7 JMY SOBP TBL1X FOLH1B BMP8B MKNK2 DIPK1C SFXN4 KRCC1 PRAG1
DOCK10 SMTN HSD3B2 ABR DIPK1B TUBB2B FLNB ETV5 OSBPL9 ASPA OGDHL MAN2A1 EGR1 SLC45A2 TNFRSF21 SLC38A7 UCK1 JUN SYTL2 FRZB KLF7 TMEM45A ACTA2 EPHB3 PCYT1B
PLCB1 ANXA1 CLMN FIGN SOX4 FOXD3 SESN2 COL12A1 TRIM16 SLC18A1 LOXL1 PFKM AHCYL2 GLI3 HACL2 UPP1 PLAAT1 POPDC2 LRRN4 FUT8 NOTCH1 SLC12A2 RXRG BMP4 SLC9A2
JPH1 KBTBD7 SIRPA TMEM138 LINC01549 DPY19L1 ANKRA2 SYT14 PI15 PDLIM5 E2F8 PIGW CSRNP3 STARD13 MPZ SPOCK1 TOX CDH4 CNTN4 EFNA1 ENTREP1 MARCKS PLCD4 NPW SESN3
